Gene list: Timolol-10 mg/kg in Water-Rat-Heart-0.25d
Species: Rattus norvegicus
Database: Enrichr library DrugMatrix
Set type: genes differentially expressed in rat or human cells and tissues after a compound
Resource: https://ntp.niehs.nih.gov/drugmatrix/

Up-regulated or higher (302):
Abra, Acadl, Acadm, Acat1, Acot13, Acox1, Adprhl1, Auh, Akt1, Alad, Alas1, Amfr, Amhr2, Anxa1, Anxa2, Ap2m1, Apoe, Arl6ip5, Atp5mc2, Atp5mf, Atp5pb, Atp5po, Atp6v1f, Babam2, Bckdhb,
Bnip1, Bola1, Bri3, C1h11orf58, C1qbp, Calm2, Casq1, Ccdc141, Cd36, Cd63, Cdc42, Chchd3, Chmp5, Chpt1, Chrac1, Churc1, Ciao2a, Ciapin1, Cidea, Clpp, Clu, Cmbl, Col4a5, Cops9, Coq3,
Coq7, Cox17, Cox5a, Cox7b, Cox8b, Cr1l, Crym, Csde1, Csrp3, Cstb, Ctbp1, Cuta, Dcn, Dcxr, Ddit4l, Decr1, Depp1, Dhdds, Dhrs7c, Dnajc15, Dynll1, Eef1b2, Eif2s1, Eif3h, Eif4ebp1,
Emc3, Etfb, Exosc4, Fabp4, Fahd2a, Fam162a, Fh, Fmc1, Gabarap, Gclm, Gfm1, Gipc2, Glul, Gpc1, Gpcpd1, Gpihbp1, Gpx3, Grpel1, Gstp1, Gtf2h5, Guk1, Hadhb, Hccs, Hddc2, Hddc3,
Herpud1, Hopx, Hprt1, Hspe1, Hypk, Ifngr1, Itga7, Itgb1bp2, Itpa, Ivns1abp, Jade1, Jtb, Kdelr2, Klc1, Klf15, Klf9, Klhl41, Lamtor1, Ldaf1, Ldha, Ldhb, Lgals1, Lmcd1, Lrpprc, Luc7l2,
Manf, Mdh2, Mgp, Micos10, Mif, Mlip, Mmp14, Mpst, Mrfap1, Mrpl15, Mrpl17, Mrpl18, Mrpl27, Mrpl28, Mrpl32, Mrpl43, Mrps16, Mrps23, Mrps28, Mrps30, Naxe, Ndfip1, Ndufa3, Ndufaf8, Ndufb11,
Ndufb7, Ndufb8, Ndufs2, Ndufs6, Ndufs7, Ndufv2, Nedd8, Nek7, Nme2, Nnt, Npc2, Npm1, Nsa2, Ntmt1, Obscn, Pcca, Pccb, Pcolce, Pdcd2, Pdcd6ip, Pdrg1, Pfdn5, Pgam1, Pgap6, Phpt1,
Pkp2, Plaat3, Plin3, Pln, Polr2f, Polr2g, Ppif, Ppp1cb, Ppp1cc, Prdx1, Prdx2, Psma2, Psma5, Psma6, Psmb3, Psmb4, Psmb7, Psmc1, Psmc5, Psmd11, Psmd6, Psme1, Psmg1, Ptcd3, Pts,
Pttg1ip, Rac1, Rack1, Ramp2, Ran, Rangrf, Rapgef5, Rbbp7, Rbis, RGD1561181, RGD1564906, RGD1565157, Rheb, Rin2, Rnf7, Rpl10, Rpl10a, Rpl12, Rpl29, Rpl32, Rpl35a, Rpl39, Rpl6, Rps10, Rps11,
Rps15, Rps17, Rps19, Rps20, Rps3a, Rps5, Rps7-ps20, Rps8, Rpsa, RT1-DMb, S100a1, S100a4, S100a9, Sar1b, Schip1, Sdhd, Selenof, Selenoh, Septin2, Sesn1, Sgcb, Sh3bgr, Slc25a3, Slc25a4, Slc4a1ap,
Sln, Smim7, Smyd2, Snrnp27, Snrpel1, Sod1, Sorbs1, Spink8, Sub1, Sult1a1, Tagln, Tbce, Tceal9, Tcp1, Tfam, Tgoln2, Timm10, Timm13, Timm21, Tmed7, Tmed9, Tmem14c, Tmem223, Tmem256, Tmem50a,
Tmem82, Tnni3k, Tob2, Tpd52l1, Tpm1, Tpt1, Trappc2l, Ttn, Txn1, Txndc15, Ube2b, Uqcc2, Uqcrc2, Uqcrh, Urod, Use1, Usp14, Vamp5, Vdac2, Vdac3, Vegfb, Vim, Vps4a, Wsb2, Wscd1,
Ybx1, Zfp410

Down-regulated or lower (297):
Map4k3, Nptxr, Dennd5a, Dlc1, Spon2, Marchf6, Mybpc3, Capn15, Mmp15, Csrp1, Coa5, Cdh13, Trim72, Agl, Katnbl1, Faap24, Tnf, Afg3l2, Myl3, Fth1, Clic2, Hrc, Ppm1f, Pkd2, Snx3,
Ppp1r18, Ppp4r3a, Col5a3, Cdkn1a, Srsf5, Tubb5, RT1-Da, Gldc, Mbd3, Acta1, Pabir1, Kcnk3, Cavin1, Dock9, Hbs1l, C7h8orf82, Tmem212, Wbp2, Acads, Fblim1, Ddx1, Rhot1, Tubb4b, RGD1565889, Hspb8,
Triobp, Timm23, Rnpep, Mgat3, Cd74, Khk, Slc2a4, Cpd, Gda, Hspa8, Acaa2, Dennd4b, Tfrc, Gng8, Baat, Hipk1, Nipsnap1, Inpp5a, Atp5mc1, LOC690109, Tacr1, Ehd4, Bola3, Alpk3, Cs,
Htra3, Plekhb2, Inhbe, Nlgn2, Mims1, Banf1, Mrpl42, Gsta2, Casq2, Polr2c, Pitpnm1, Igfbp5, Zeb1, C20h6orf136, Sparcl1, Sparc, Efr3a, Marcksl1, Eif3g, Ankrd46, Mknk1, Zfp91, Serf2, Gja1, Lrrc41,
Cox7a2l, Vps25, Ndufa5, Zfp36l1, Rab11b, Apobec1, Tmem38a, Sox18, Myh9, Tnfsf12, Rnf10, Glod5, Btg2, Trnt1, Vps51, Serpinh1, Gask1b, Serpini2, Ckm, Rpl23, Rtl8a, Coq10a, Rai14, Aifm1, Actn2,
Hspa5, Pecr, Nedd4, Acsl1, Pcbp1, Fbxw5, Mmp2, Samm50, Kmt2b, Lamp1, Laptm4b, Asic3, Btbd1, Immt, Nap1l4, Tspan3, Tln2, Pacsin2, Pklr, Cryab, Dapk1, Adra1b, Pcsk6, Kmt5a, Kcna2,
Hemgn, Abhd8, Cavin3, Psme4, Dnajc3, Egln1, Lmod2, Gpsm1, Rere, Ccdc47, Dnpep, Bnip3l, Txnip, Lamb2, Abhd14b, Dlat, Nisch, Brd2, Golga4, Cisd1, Rrp7a, Atp5f1a, Dst, Tfg, Sars1,
Plxnd1, Hrg, Ndufb5, Prc1, Acadvl, Dpagt1, Ndufa10l1, Bsg, Axin1, Snx5, Phldb1, Dync1li2, Adamtsl4, Smad5, Atp5f1c, Cox6a2, Col2a1, Bckdk, Jup, Mpc1, Tjp1, Macrod1, Hmga2, Mrpl16, Asxl1,
Pgk1, Sdcbp, Ndufb10, Ppp1r9b, Srsf11, Ccng1, Tprg1l, Pcmtd2, Med25, Nexn, Slc38a2, Popdc2, Abcf1, Adora3, Mrps5, Lrp1, Slc12a7, Vegfa, Atp5mc3, Hspb7, Mtus1, Atp1b1, Sert1, Ywhah, Mmrn2,
LOC100910973, Sf3b2, Ltbp4, Podxl, Ctsd, Gzma, Tpm4, Mef2a, Arap1, Cyb5b, Eln, Nr2f6, Lix1l, Dusp3, Tm4sf4, Scn4a, Myadm, Ehd2, Mag, Zfand6, Abcf2, Fgf9, Gars1, Psmd4, Sms,
Nav1, Abi1, Adam15, Psma1, Tagln2, Adgre5, Cav1, Selenop, Shmt2, Arhgap8, Tcea3, Rrad, Dsp, Perp, Alas2, Gnb1, Camk1, Sypl1, Pld2, Papss1, Trim63, Hipk2, Retsat, Fhl2, Pcsk7,
Col6a3, Rcan2, Zfp638, Ghdc, Copb2, Tbc1d22b, Ptpn11, Ip6k1, Tsen34, Pdcl3, Hspb6, Med1, Tns1, Canx, Glra3, Tuba1b, Atp5f1d, Ltap1, Cxxc5, Copa, Isg20l1, Sdhb
